# MAGI1

Organism: Homo sapiens
Source: Harmonizome dataset LINCS L1000 CMAP CRISPR Knockout Consensus Signatures
Set type: gene perturbation
Association: gene-gene associations by differential expression of gene A following perturbation of gene B
Measurement: gene expression by L1000 assay

membrane associated guanylate kinase, WW and PDZ domain containing 1. The protein encoded by this gene is a member of the membrane-associated guanylate kinase homologue (MAGUK) family. MAGUK proteins participate in the assembly of multiprotein complexes on the inner surface of the plasma membrane at regions of cell-cell contact. The product of this gene may play a role as scaffolding protein at cell-cell junctions. Alternatively spliced transcript variants encoding different isoforms have been identified. [provided by RefSeq, Jul 2008] (NCBI Entrez Gene Database, 9223)

Increased expression (250):
PCNA, RPS4Y1, UCHL1, CRYAB, MAP4K4, TFPI2, PUF60, DACH1, ALOX5AP, LIMCH1, SOX9, BHLHE41, GJA1, RIN2, BIRC2, LTF, NEFH, CYBB, LAPTM5, ASNS, S100P, SLPI, PGD, CCND2, PRUNE2,
BAG3, CEMIP, DHDDS, MNDA, CCN2, SLC12A2, NRCAM, CHMP4A, PLCB4, JCHAIN, INHBA, CHKB, PTPRD, PGGHG, TYMS, SLC2A3, NOP56, NID2, KAZN, YAP1, SNRPB, AOPEP, DNAJC12, HSPA6, SLC4A4,
VCAM1, PCDH9, AXL, BTG1, NRIP3, GLRX, OLR1, COCH, CDS2, RARRES1, IDH3B, ID3, FN1, IRS2, MCM7, RGS10, SRGN, DIPK1A, IFI6, GNA11, ALOX5, PIP, KRT7, NREP, PEG10,
DEFA4, TM4SF1, COL11A1, IGLL1, CEACAM6, WWC1, MXRA7, HGF, EEF1D, EVI2A, LHFPL6, ATP1A2, BPI, NR2F1, RGS1, NSDHL, APBB2, NR4A2, PLAT, AURKA, AGR2, CXCL8, RAB4A, CRK, COX7B,
CUTA, VIM, CRISP3, CITED2, PADI2, SUPV3L1, MAP1B, CCNB2, RRBP1, TNFAIP3, CHGB, COL1A2, GLRB, BIRC3, FAM171A1, PTPRN2, CLEC11A, OLFM4, CPB1, PLAAT3, PPP1R9A, BICC1, CD58, NLRP2, S100A9,
DKK3, MS4A3, RAB31, WIPI1, OXA1L, KCNJ16, GABRE, FGF1, MKKS, TRMT5, MID1, TECR, WNT5B, FXYD5, RALA, STC1, DHCR24, BCAS1, KCNK3, NEFM, CAMP, LOXL2, NXN, SULF1, MAP7,
BBOX1, COX7A2L, HBEGF, NTM, PKP4, MSMB, MAP7D1, DDRGK1, IL7R, NANS, DLD, CDH6, LCN2, CD320, PHLDA1, HLA-DQA1, PRIM1, TGFBI, CKS1B, TSPAN8, EIF5A, ELANE, SPOCK2, CHAC1, CEACAM8,
TMEM230, RNASE3, DNAJC6, STYXL1, MUC5B, KIF20A, ANKRD11, SORT1, NPY, BUD31, PSMA6, AGTR1, CYBRD1, EIF2S3, DMTF1, TTLL7, GRN, GAB2, TUBB6, SPARC, TRPA1, CACNA1D, GOLT1B, GPX1, NT5C2,
LSM2, GINS2, ST18, KRT81, P3H2, BGN, CSGALNACT1, MOBP, RXYLT1, AUTS2, FOSL1, APEX1, PSMB2, CANT1, PANK2, ITGAE, COL4A3, TSPAN15, CDH11, SLC22A4, NR2F6, EDIL3, SGCE, MRTO4, CLGN,
SLC16A6, ATP8B1, DLG5, SORBS3, PON2, COMMD3, NOX1, FLRT3, NME4, FST, ACAT2, MSLN, AZU1, RSL1D1, LGALS1, TFDP2, NBL1, VDAC2, ARMCX1, CDC45, COBL, CDKN2A, AKR1B1, EIF3I, CNTN1

Decreased expression (250):
XIC, FAM3C, FABP4, SPRR1B, SELENOP, F2RL1, ALDH1A1, ESR1, KRT6A, ALB, ADH1B, IFI27, IQGAP2, KANK1, SERPINF1, ACSL5, PLTP, CRABP2, P2RY14, HPGD, CXCL14, SERPINA3, DCPH1, ANXA10, IGF2BP3,
FMO5, TXNIP, DAPK1, RNPS1, SPON2, TGFBR3, PSIP1, ANXA4, PPBP, HNMT, GSTA1, DSG3, PRKD3, SLC16A1, SLC39A8, CLEC2B, MPZL2, CFI, GBA1LP, F13A1, CD36, DSP, ABCA6, WEE1, FZD6,
MSX1, IGF1, EMX2, PLEKHF2, NDFIP1, CPB2, SERPINB5, UXT, SUB1, CFH, REV3L, DDX60, GALNT11, SPRR3, SCGB2A2, TM4SF4, RIPOR2, MAOB, DPYD, PTGER3, TDO2, IL6R, FRY, NFE2L2, CD59,
TOP1, CCL19, CCDC86, MEOX2, KRR1, CYP2C9, HLA-DOB, APOA1, AIM2, TFPI, F12, RNF128, IL1RN, NIBAN1, CCNG1, GCH1, CTSH, ADH1C, GPNMB, SERPIND1, MFAP5, MTR, YES1, TSC22D2, UBE2E1,
CSF2RB, APOL1, PPL, ENAH, PIGN, FGF9, HOXC6, APOB, IL32, AHNAK2, LAPTM4B, FUCA1, OAZ2, SIAH2, SERPINC1, EPS8, C1RL, SPRR1A, ABLIM1, PSTPIP2, YTHDC2, SMARCA1, SOX17, CELF1, CLIC2,
FOXO1, SERPINB3, ZNF281, APOC3, SLC39A14, SLC25A24, SEL1L3, HSD17B6, CERS2, APCS, ALG6, IKZF1, DAAM1, EPAS1, MFAP2, PCF11, HSD17B2, ALDH1A2, OSBPL3, RNASE1, RGL1, PIGB, CD302, PLS3, DIO1,
CLCN3, RAPGEF2, UGT2B15, SLC2A2, PCMTD2, CADM1, PRR7, C4BPA, SERPINA5, UPK1B, F9, ARHGEF12, CYP3A4, TSPAN13, RGS13, RBM8A, AKAP7, FAM120A, SPRR2B, ADGRE1, LY6D, ADCY7, TTR, PRKAR1A, MICU2,
MAFB, IMPA2, ELK3, USP32P2, PLS1, LPP, HPR, EMP1, EED, CYP2B6, ITIH3, SLAMF1, BST2, F5, PANK3, SCP2, GABBR1, RRAS2, CST3, PPP1CB, BLTP2, AREG, CPVL, MAPK6, IL1R2,
SERPINB4, PEG3, LAMA3, SULT2A1, APLP2, EPS15, MLEC, ACAP2, PPP1R12A, FAS, MAP3K7, SDC2, HS3ST1, ATP2B4, BAG2, CPQ, RAB11FIP1, REG3A, CYP2C8, KRT1, SLC2A4RG, ITGA6, BTG2, SCGB1D2, CARD8,
CPNE3, SYPL1, NUP133, MECOM, CCL8, NPTN, TNKS, ZNF267, ADAM28, GPR87, DNAJA3, MFHAS1, TBC1D9, SMCHD1, SLC7A1, MT1E, IGFBP2, VPS13C, EHHADH, SAA4, SPINK5, MRTFB, KRT6B, EFNB3, MBL2

Link: https://ncbi.nlm.nih.gov/gene/9223
